# MINK1

Organism: Homo sapiens
Source: Enrichr library LINCS L1000 CRISPR KO Consensus Sigs
Set type: genes differentially expressed after knockdown, knockout, mutation or overexpression of the named gene
Resource: https://maayanlab.cloud/sigcom-lincs/#/Download

Up-regulated or higher (247):
PXDN, TM4SF1, RGS5, RUNDC3B, TF, HLA-E, LYRM4, MSRA, RFX5, NBPF10, HP, NPY1R, FRS2, HACD3, TCN1, PALMD, BBOX1, MAGEA6, TGFBI, NCBP1, S100P, LPAR6, SPEN, TLR4, EDN3,
PPBP, BCHE, C7, PRKAR2B, ERAP2, TRIP6, NETO2, GLDC, PLAT, CFI, DPEP1, TBC1D9B, LAP3, MX1, CRIP2, BAX, MDK, OPHN1, LRP4, RXYLT1, AOPEP, A2M, TMEM255A, GGH, PEG10,
MAGEA11, LMNB1, BAG3, BCAT1, TXNDC15, KRT13, MGP, BTN3A1, PWP1, FAM3C, ARPP19, SPRY2, ZFP36L1, TNFSF10, TKT, GOLT1B, GPX2, CAST, SAMHD1, NFIB, MEF2C, STOM, GJA1, MAPK14, EFNA4,
CDH3, IFI27, GIMAP4, KIF20A, SLC12A2, CSNK1G2, FGFR1, CCND2, TTYH1, PCCA, AKAP12, CYP4B1, CXCL8, SSX2IP, SLPI, NDRG2, CYTL1, MAFB, RGS4, SAA4, S100A7, S100A8, CYP39A1, CXADR, TFPI,
ADAM10, AHNAK, GGCX, TLE1, HAL, PCLO, PDAP1, CHI3L1, CD59, NRXN1, MATN2, STAR, PDIA3, STEAP1B, USP3, DPY19L1, RELN, MMP1, NAV2, NEFM, SERPINA3, KLF2, NT5DC2, MCUR1, NSG1,
ITGA6, GAPDH, CHL1, MEX3D, SMAD5, SLC52A2, SCAMP1, CD200, DMAC2L, FCGBP, NRXN3, DKK3, PODXL, SPP1, DPYSL3, CCNB2, SLC2A3, GBP1, SORBS1, GBP2, ID3, PTX3, PHLDA1, TMEM14A, VSNL1,
PLK1, BMP4, PF4, SERPINA5, CD93, TUBB2A, MAGEA3, PDLIM3, AP1S1, FABP7, WNT4, TPPP3, CIAPIN1, KDM3A, CCN1, BPHL, SEMA4C, PRUNE2, NR2F6, CDH2, FABP1, NCAM1, CXCL5, HS3ST1, HSPA6,
GLCE, XPNPEP1, PLA2G2A, ARHGAP32, ALB, RBP1, BST2, EIF5, VAV3, SPR, NMB, NBN, CNN3, ARHGEF3, HOMER2, MBOAT7, GASK1B, RAB14, THBD, PTPRG, FKBP5, ANXA2, ABLIM1, NRN1, KLHL9,
PLK2, NELL2, SCO2, MAGEA12, ELOVL2, KRT2, CCN2, RNASE2, PTGER3, GATAD2A, ADD3, NUTF2, RSRC1, OAS2, TGFBR2, SYBU, THBS1, NCALD, IKBKE, CAV1, ZIC1, PLAAT4, POLE2, SLC75A1, NQO2,
PEG3, KYNU, EFEMP1, UCHL1, TUBB2B, EDNRB, KCTD12, NSDHL, OGA, TDO2, MMP14, F12, PVALB, HNRNPA0, ABHD2, GLUL, TMED9, HEY2, SSR1, THAP11, GPR37, LANCL2

Down-regulated or lower (242):
ABAT, ABCG1, ABHD3, ACP5, ADA, ADAMTS1, ADI1, ADIRF, AGR2, AKR7A2, ALOX15B, AMPD3, ANKRD27, AOC1, APOLD1, ARHGEF12, ARNT2, ASPH, ATF3, ATP11B, BASP1, BCAM, BEX3, BHLHE41, BLCAP,
BLVRB, BPGM, BZW1, C1QB, CA12, CADM1, CAMK2N1, CAPG, CCP110, CD177, CD37, CD40, CD74, CDC45, CDH1, CDKN2A, CDKN2AIP, CENPU, CGA, CHAC1, CLDN4, CLEC3B, CLIC2, CNPY3, COBLL1,
COL11A1, COL5A1, COMP, COX7A1, CRIP1, CTNNAL1, DAAM2, DAB2, DAPK1, DCK, DDX42, DEGS1, DERA, DKK1, DPP4, DSP, EDNRA, EFHD1, EIF1AY, EIF2S2, ENPP2, ERBIN, EREG, FAM117A, FBLN1,
FEZ1, FKBP4, FNBP1, FOLR1, FOS, FOXF1, FOXF2, FSTL3, FTH1, FXYD3, FXYD5, GADD45A, GALNT7, GATA3, GLS, GPC4, GPX1, GRAMD2B, GRB7, GREM1, GSTP1, GUCY1A1, HMG20B, HSPA2, IGFBP6,
IL1R1, ING2, ITGAE, ITGB4, ITGBL1, JUNB, KDELR2, KLHL21, KRT7, LAMB3, LAMC2, LAMP2, LARP6, LIMA1, LIMCH1, LIPA, LPAR1, LRRC15, LSR, LUM, MAP1A, MAP7, MBP, MDFIC, MED13,
MED14, MET, MFAP4, MFAP5, MITF, MMP2, MOAP1, MPP1, MPZL2, MS4A6A, MT1M, MTRR, MUC16, MXRA5, MYBPC1, MYO1D, NBL1, NCAPD3, NKX3-1, NPY, NSFL1C, NUPR1, NXN, PALLD, PCF11,
PCNA, PDXDC1, PENK, PER2, PFN1, PHACTR2, PHGDH, PHKA2, PLAGL1, PLPP3, PLVAP, PMP22, PPP1R15A, PRDX2, PRSS8, PTER, PTP4A2, PYCARD, QPCT, RAB40B, RAB9A, RASSF2, RBPMS, RHOD, RNASE1,
RNF114, ROCK2, RPS6KA2, S100A4, SASH1, SASH3, SC5D, SDC4, SERPINF1, SERTAD2, SFN, SFTPA2, SFTPB, SGPP1, SH3BP4, SIK1, SLC12A7, SLC14A1, SLC1A4, SLC2A1, SLC3A2, SLC67A1, SLC6A8, SLC7A5, SLC7A8,
SMAD7, SMPDL3A, SNAI2, SNX11, SOCS1, SORBS3, SPINK2, SPINT1, SPINT2, SRC, SST, ST14, ST6GALNAC2, STAG2, STC2, STXBP2, SYPL1, TAX1BP3, TCEAL9, TIMM22, TIMP3, TJP2, TMEM131, TMEM176A, TMEM176B,
TMPRSS3, TNFAIP6, TNFAIP8, TNS1, TOB1, TPM2, TPSAB1, TPSB2, TRAPPC4, TVP23B, UBL3, UCP2, UXT, VAMP8, VGLL3, WIPF1, ZFP36L2
